# GSE173405 3 V 0 DMBA MOUSE

Organism: Mus musculus
Source: Enrichr library RummaGEO DrugPerturbations 2025
Set type: genes differentially expressed after treatment with a drug or compound
Resource: https://rummageo.com/

Down-regulated or lower (324):
Abcc1, Abi3bp, Acoxl, Actr2, Adam12, Adam17, Adamts12, Agfg1, Agk, Ago2, Aldh1l2, Amot, Amotl1, Ank2, Ankfy1, Ankhd1, Ankib1, Ap4e1, Aqr, Arap2, Arhgap6, Arid1a, Arl14ep, Atad5, Atf7ip,
Atp2b1, Atp7b, Atrnl1, Azin1, Bclaf3, Bcor, Bfsp1, Birc6, Blacat1, Bmp5, BOD1L1, Bpifb4, Bzw1, C2cd5, Cacna2d2, Cc2d2b, Ccdc125, Ccdc50, Ccdc88a, Ccng2, Ccr6, Ccr8, Ccser2, Cd40lg, Cdh4,
Cdk14, Cenpc1, Cenpw, Cep135, Cep68, Chd7, Chrnb4, Ckap5, Clasp1, Clcn6, Cnot1, Cntd1, Col6a6, Cpne4, Crb1, Creb1, Crkl, Ctdspl2, Cyfip1, Cyld, Dcaf7, Dcbld2, Dclk3, Dcp1a, Ddx19b,
Ddx21, Dennd4a, Dgcr8, Dhx57, Dnai3, Dnase1, Dnmt3a, Dock4, Dot1l, Dpy19l1, Efr3a, Eif3a, Epb41, Ercc6, Etaa1, Exd2, F2rl3, Fam13b, Fam237b, Fer1l6, Ffar3, Foxl2, Gabpb2, Galnt1, Galnt7,
Gbx2, Gen1, Gh, Gjc3, Gk5, Gnai3, Gon4l, Gpatch2l, Gpr33, Grb14, Grk3, Gypc, Has3, Hcfc1, Heatr5a, Hectd2, Hepacam2, Herc2, Herc3, Herc6, Hfe, Hivep2, Hnrnph1, Hsd17b7, Hspa1l,
Hus1, Hydin, Ibtk, Ifnar1, Ift80, Ikzf2, Il12b, Il12rb2, Rif1, Irgc, Iws1, Jarid2, Jrkl, Kcnq5, Kdm1b, Kdm6a, KIAA0825, Klhl20, Kndc1, Krt25, Krt35, Lacc1, Lemd3, Lims1, Lin9, Tgs1,
Lkaaear1, LOC124904660, Lonrf2, Lrrc23, Lrrc55, Lrrk2, Luc7l3, Lynx1, Lypd6, Map2k6, Mapk1, Masp2, Mbd4, Mcf2, Mdc1, Mdn1, Mfap3, Mia3, Miga1, Morc3, Msh6, Msl2, Mybl1, Myef2, Myh15,
Myo9a, Nanos1, Ncan, Ncapg2, Nckap1, Ncoa2, Ncr1, Nfatc3, Nid1, Nid2, Nipa2, Noct, Nopchap1, Npy4r, Ntn3, Nup153, Nup160, Nvl, Or13d1, Osbp, Palb2, Papolb, Paqr7, Pds5a, Pds5b,
Pfas, Pfkfb4, Phf6, Pik3c2b, Pkd2l2, Pknox1, Pla2g2e, Plaat1, Pnrc2, Pogz, Popdc2, Pou4f1, Ppat, Ppip5k2, Ppp1r3e, Prdm10, Prdm15, Prkacb, Prmt8, Proz, Prpf4, Prr14l, Prxl2b, Ptpre, Qrsl1,
Rab30, Rab39b, Ralgps1, Raph1, Rasgrp3, Rbl1, Rbm28, Rfx5, Rfx7, Rhobtb2, Rnf111, Rnf186, Rnf20, Rps6ka2, Rragb, Rsph14, Rtel1, S1pr5, Samd4, Sass6, Scn2a, Scn9a, Sema3c, Sesn3, Setd7,
Sgpp2, Shisa4, Slc16a12, Slc16a5, Rfc1, Slc25a31, Slc29a3, Slc2a13, Slc60a1, Smchd1, Smg1, Smim17, Smtnl2, Sncb, Snx18, Sp3, Spata19, Spatc1, Spg11, Srcap, Stk10, Stmnd1, Syce1, Taf2, Tank,
Tardbp, Tars1, Tbr1, Tia1, Tiam1, Tlr5, Tmem178b, Trak2, Trim33, Trmt2b, Tspyl4, Tspyl5, Ttbk2, Ttc28, Ttf1, Tubgcp5, Tubgcp6, Urb2, Usp1, Usp28, Usp42, Ust, Utp20, VENTX, Vwa5b1,
Washc4, Wdr44, Wnk1, Xpo1, Xylt1, Zbtb1, Zbtb26, Zbtb37, Zc3h13, Zfp287, Zfp382, Zfp518a, Zfp541, Zfp62, Zfpm2, Zic1, Zmym1, ZNF180, ZNF236, ZNF25, Zp3, Zpbp, Zscan20

Study: GSE173405
